Organism: Homo sapiens
Source: KnockTF
Method: differential expression after knockdown or knockout of a transcription factor or cofactor; direction is not given

Most changed genes, in the source's order (500):
CORIN, CFP, TMEM63A, GLI3, HMCES, BTN3A3, MEP1B, GPR32, OLIG3, WDR64, TAS2R7, LOC100128098, CCDC27, DSG3, INSR, OSM, TAAR9, CD9, C20orf173, PCDHGB2, SPZ1, CAMP, DOK7, RCSD1, GRAPL,
COL4A4, CYP46A1, CTRB1, AKAP14, C16orf78, VENTXP1, TTTY6, BRINP3, CCDC81, G6PC1, TRPC7, SLAMF8, DUSP26, LOC415056, RGL4, LPA, BARX1, BTK, PRDM7, TMSB15A, IRF2, TNFSF14, SULT2A1, REG3G, SLC46A2,
FIMP1, PPY2P, NKAIN4, MIR133A1, SELENOV, HBBP1, POU5F1P4, OR2W1, VN1R5, BDH1, RNASE8, MYOC, CLDN17, CRTAC1, CD19, FSHB, CLEC1B, LOC348761, PLCZ1, VWC2L, FAM3B, TGFA, RIMS2, HRG, OSBPL5,
SLC6A12, LRRC25, CCKAR, PSAPL1, LGALS2, CALB2, SLC7A8, RNF144B, ATF3, HEATR4, LOC286467, CD1B, SH2D3C, APOA1, PPP2R5E, MAGEB1, ZNF862, KCNE1, DUSP21, CTSW, SYT13, SERPIND1, DACH2, PAGE1, WFDC1,
ZNF528, LOC100192378, FMN2, NOS2, FAM194C, FUT1, KCNA6, VRTN, DMRT1, ATAD2, FYN, PRKAG3, ACY3, SLC5A1, KCTD8, VAV3, TBC1D10C, CLDN14, OR1Q1, CBX2, OR2B2, ASIC4, ABCA10, GPRC5D, LOC389043,
GC, HOXA7, SST, TFCP2L1, CARF, TRIB2, STYK1, SPMIP3, CASS4, LOC641518, HS6ST3, FGFBP2, GPM6A, S100A8, REM1, RAD9B, TMEM132D, BAAT, DMRT2, CRYBA4, PLA2G10, HES5, SAMSN1, ISLR2, STAC,
MT1L, LOC541473, JAM3, FHDC1, CHODL, FES, LY75, MT1E, KLF3-AS1, MT2A, KBTBD11, SERPINF2, POU2F3, LST1, MT1F, TMEM190, USH1G, FAM227B, ERBB4, MT1B, COL5A3, TTTY5, TNFSF10, CBLN2, LRRIQ1,
AKR1C1, C1QTNF2, MST1L, TOX2, SACK1E, ZNF33B, LOC389634, P2RY6, APOC3, OR1F1, TTTY22, KCNS3, ODAD4, GCM2, P4HA3, MEST, ARHGAP23, ADAM23, XKRX, ENTREP2, GLI2, ODAM, SYTL5, CYP1B1, LENEP,
SCNN1A, ZNF350, MYH13, CD300C, PIN1, AKR1C3, ODAD1, TMEM200A, TMTC2, HYAL1, IGSF1, IL21R, SLC12A1, S100A9, MORC1, PLA2G4F, SPATA17, DRD5, APOLD1, TMEFF2, NFASC, SPRR2C, ATP2B2, CSPG4P1Y, FLJ35946,
ARMCX4, JAKMIP2, ASZ1, FOS, ZNF750, PCAT4, CXXC4, GNG4, COL16A1, LCP1, ARHGAP9, ADAMTS4, UBE2R2, FRG2, TNNT3, TRIB3, AQP11, SLC7A11, ASB2, DDX60, DHRS9, KIF3C, DHX58, ACSBG2, CXCL12,
APOA2, GPX2, ZNF132, KLF17, SLIRP-OT1, MYOM2, MT1G, COL11A2, NALF1, CDS1, REPS2, TSPYL5, GUCY2F, ZDHHC1, NOSTRIN, GSTT1, ELOVL4, PRL, MT1H, RPGRIP1, SERPINB10, RFPL2, PHF12, LRTM2, FOLR3,
SLC5A3, ELMO1, CDX1, C1orf210, CFAP70, SORBS3, TPPP3, PTGER4, TRO, TMEM139, BTBD19, CCDC89, SH2D6, FNDC5, ZNF366, FGF22, SMPD3, TRPC5, LAMC2, SV2B, PDE5A, CAMK2B, PIERCE2, ERICH6, CD1C,
PTPN5, SHISA6, IMMP2L, GARIN1A, PLK2, SLC9A3, SLC2A2, PDPN, RASGRF2, OR2C3, MSX2P1, VEPH1, F3, CELF2, BATF, BEGAIN, APCS, BHMT, HPX, MGC15885, ITIH1, IRAG2, LY6G5C, HPGD, MST1P2,
KCNK10, IL11, SEC14L4, FXYD2, OAS1, MUC7, PIGN, UBQLN2, PFKFB1, SLC9C2, ASPA, ZSCAN4, SH2D1A, ATP6V0D2, FILIP1L, ALOX15B, SIDT1, SUGT1P3, USP43, NLGN1, MAP4K1, NUPR1, TCEA3, SPANXN3, PELI2,
IL13, OR1A2, FAM20A, TSPAN16, PAX2, ST8SIA1, RNF150, STC2, BCL2L15, WWC1, GALNT15, NPY4R, DUSP9, MBL1P, RAB25, SLC6A14, AADACL2, FAM171A1, TMSB15B, ZNF608, CLDN6, NTF3, ADORA1, LINC00526, IPCEF1,
EXD1, CALHM3, TCP11, PRSS27, RPS6KL1, CNGA4, FZD6, CA9, CLCA4, ACKR5, CYP3A7, TBC1D9, ULBP1, LOC401052, GFPT2, VGLL1, OR10J3, ABCA12, TSPAN7, C8A, EOMES, SLC4A9, FAM131B, LILRB4, OR1N2,
HPCAL4, SFRP1, UBALD2, BANF2, MST1, STK32A, ZNF772, PAGE4, GLTPD2, PRICKLE1, CETN1, PPP1R15A, IL18RAP, TAPBPL, BCAR4, LOC439949, MTURN, CLDN16, GRM7, SLC37A2, AZGP1, RND3, ADM2, ADORA2A-AS1, IL23A,
MPZ, JDP2, ZNF311, TMEM151B, GPR158, KITLG, DNAI3, ABCG1, ACKR4, THBD, IRX6, EFCAB13, PCDH19, TM4SF19, SERPINB11, FAM47A, SERPINB5, FAM228A, BIRC3, UCP2, BCL2L10, PTK6, CXCL10, DOK5, AREG,
VSNL1, C12orf42, CCK, ADGRF3, RASL11B, HTR1D, DAB2, HOXB9, CPA2, SLC39A12, FSD1, MBD5, CARNS1, ADAM2, TPH1, ANKS4B, FABP1, FRMD5, CCDC102B, UGT2B11, CPB2, BMP10, TMOD1, SLC23A3, NGFR,
CYP4F22, C17orf78, KCNH1, SCIN, CDYL2, YIPF7, LIPH, GRAMD1B, SAA1, ZPBP2, FAM163A, FAM167A, WDR25, ANKRD31, GUCA2A, TMEM174, SDR42E1, ROBO2, AFP, SAMHD1, LINC00905, GALNT16, ZNF497, MAFF, NKAPL

Perturbed factor: MEF2D (DataSet_03_162)
